CPC014 PC3 24H-hy-11005-10.0
Homo sapiens, Enrichr library LINCS L1000 Chem Pert

Set type: genes differentially expressed after treatment with a drug or compound
Resource: https://clue.io/

Up-regulated or higher (38):
- BMP10 (bone morphogenetic protein 10)
- KCNMA1 (potassium calcium-activated channel subfamily M alpha 1)
- DPT (dermatopontin)
- ADH5 (alcohol dehydrogenase 5 (class III), chi polypeptide)
- RAP1GAP (RAP1 GTPase activating protein)
- NOS3 (nitric oxide synthase 3)
- CLDN15 (claudin 15)
- BBX (BBX high mobility group box domain containing)
- CORIN (corin, serine peptidase)
- COMMD4 (COMM domain containing 4)
- LSM14A (LSM14A mRNA processing body assembly factor)
- ATXN2L (ataxin 2 like)
- FZD1 (frizzled class receptor 1)
- DNAH3 (dynein axonemal heavy chain 3)
- GRK6 (G protein-coupled receptor kinase 6)
- DTNA (dystrobrevin alpha)
- APOE (apolipoprotein E)
- ATXN10 (ataxin 10)
- EPOR (erythropoietin receptor)
- CCND1 (cyclin D1)
- HAVCR1 (hepatitis A virus cellular receptor 1)
- NALF2 (NALCN channel auxiliary factor 2)
- CDK18 (cyclin dependent kinase 18)
- ZNF329 (zinc finger protein 329)
- FUT9 (fucosyltransferase 9)
- PLS1 (plastin 1)
- CYP2R1 (cytochrome P450 family 2 subfamily R member 1)
- APBA1 (amyloid beta precursor protein binding family A member 1)
- SLC14A2 (solute carrier family 14 member 2)
- DMWD (DM1 locus, WD repeat containing)
- ZWINT (ZW10 interacting kinetochore protein)
- EYA2 (EYA transcriptional coactivator and phosphatase 2)
- GATA2 (GATA binding protein 2)
- SNCA (synuclein alpha)
- SYNRG (synergin gamma)
- EHD1 (EH domain containing 1)
- HTR5A (5-hydroxytryptamine receptor 5A)
- CCDC144A (coiled-coil domain containing 144A)

Down-regulated or lower (27):
APOD CD81 BRCA2 EP300 ASGR2 CAPRIN2 STAT5B EED FGF2 LHPP APOC4 DSG2 CYP1A1 CYFIP1 RAB27A B3GALT1 CPNE6 BATF ACSBG1 ERGIC3 CLN3 ATP8B4 AMZ2 CAPRIN1 LHX1
CDC40 ASH1L
